Bimiralisib_Hs 766T
Homo sapiens, Harmonizome dataset Tahoe Therapeutics Tahoe 100M Perturbation Atlas

Bimiralisib perturbation in Hs 766T cell line (Tahoe Therapeutics)

Set type: drug perturbation
Association: gene-drug perturbation associations by differential expression of gene following drug perturbation
Measurement: gene expression by RNA-seq

Increased expression (100):
TIMP3 CLU LMO7 ABI3BP B2M IFIT2 PDE4D SOD2 PARP14 FTH1 SEMA3C IFI44L RPS8 SAMD9 IFIT3 PDLIM5 RAI14 TPT1 MBNL2 GBP2 TXNIP MT2A EXT1 KLF5 HLA-E
SYNE2 SQSTM1 IFITM1 SP100 ITGB8 UBE2H MT1E AOPEP NFATC2 RPS6 LRP1B HLA-B RPS12 IFITM3 DOK5 SLC5A3 IMMP2L FTL KYNU RPS25 HSP90AA1 EGFR GBE1 EPS8 EIF2AK2
CLDN1 RAD51B MX1 RPL37 PELI2 ZMYND8 RIGI ABCA1 STAT1 N4BP2L2 RPLP2 DSPP HIVEP2 RPLP1 CAMK1D B4GALT5 TRIM56 EPB41L1 RPL31 IFIH1 MEIS2 EEPD1 IFI6 AHNAK2 GBP4
GMDS HERC6 ZBTB20 PMAIP1 CNTNAP3 EXOC4 PABPC1 PHF3 RPL34 ARHGEF28 RPL23 PLPP1 TNRC6B RPS27 XAF1 HERC4 AHNAK RPS14 IGF1R RPL5 HSPH1 FNDC3B RPS19 TMOD3 RPS13

Decreased expression (100):
- FLNB (filamin B)
- NDRG1 (N-myc downstream regulated 1)
- CD55 (CD55 molecule (Cromer blood group))
- ITGA6 (integrin subunit alpha 6)
- STC1 (stanniocalcin 1)
- TRIO (trio Rho guanine nucleotide exchange factor)
- BCL2L1 (BCL2 like 1)
- PALM2AKAP2 (PALM2 and AKAP2 fusion)
- EMP1 (epithelial membrane protein 1)
- ITGA2 (integrin subunit alpha 2)
- NAMPT (nicotinamide phosphoribosyltransferase)
- FOXO1 (forkhead box O1)
- DOCK5 (dedicator of cytokinesis 5)
- MYO10 (myosin X)
- ADAMTS16 (ADAM metallopeptidase with thrombospondin type 1 motif 16)
- PODXL (podocalyxin like)
- SULF1 (sulfatase 1)
- PHLDB2 (pleckstrin homology like domain family B member 2)
- ANXA2 (annexin A2)
- MYH9 (myosin heavy chain 9)
- MSN (moesin)
- CUL4B (cullin 4B)
- RICTOR (RPTOR independent companion of MTOR complex 2)
- RBM39 (RNA binding motif protein 39)
- APLP2 (amyloid beta precursor like protein 2)
- GPRC5A (G protein-coupled receptor class C group 5 member A)
- MEF2A (myocyte enhancer factor 2A)
- HSPG2 (heparan sulfate proteoglycan 2)
- CAPRIN2 (caprin family member 2)
- ASPH (aspartate beta-hydroxylase)
- RIN2 (Ras and Rab interactor 2)
- GOLGA4 (golgin A4)
- FOSL1 (FOS like 1, AP-1 transcription factor subunit)
- MAP4K4 (mitogen-activated protein kinase kinase kinase kinase 4)
- EZR (ezrin)
- HIVEP3 (HIVEP zinc finger 3)
- GRB10 (growth factor receptor bound protein 10)
- KMT2E (lysine methyltransferase 2E (inactive))
- DUSP6 (dual specificity phosphatase 6)
- ANKRD33B (ankyrin repeat domain 33B)
- CALU (calumenin)
- LMNA (lamin A/C)
- EPHA2 (EPH receptor A2)
- LAMA5 (laminin subunit alpha 5)
- ANLN (anillin, actin binding protein)
- PLEC (plectin)
- COPA (coat protein complex I subunit alpha)
- EGR1 (early growth response 1)
- SQLE (squalene epoxidase)
- EFHD2 (EF-hand domain family member D2)
- FLNA (filamin A)
- LOC112694756 (uncharaterized LOC112694756)
- ASAP2 (ArfGAP with SH3 domain, ankyrin repeat and PH domain 2)
- SEMA4B (semaphorin 4B)
- HSD17B2 (hydroxysteroid 17-beta dehydrogenase 2)
- CEMIP (cell migration inducing hyaluronidase 1)
- ZEB1 (zinc finger E-box binding homeobox 1)
- PKM (pyruvate kinase M1/2)
- MBNL1 (muscleblind like splicing regulator 1)
- ITGB1 (integrin subunit beta 1)
- MINDY2 (MINDY lysine 48 deubiquitinase 2)
- KRT6A (keratin 6A)
- TPM3 (tropomyosin 3)
- ACTN4 (actinin alpha 4)
- PGK1 (phosphoglycerate kinase 1)
- LUZP1 (leucine zipper protein 1)
- FN1 (fibronectin 1)
- ITGA3 (integrin subunit alpha 3)
- SPAG9 (sperm associated antigen 9)
- POTEF (POTE ankyrin domain family member F)
- RTN4 (reticulon 4)
- ITCH (itchy E3 ubiquitin protein ligase)
- SLCO4A1 (solute carrier organic anion transporter family member 4A1)
- CDK6 (cyclin dependent kinase 6)
- PSD3 (pleckstrin and Sec7 domain containing 3)
- ST3GAL6 (ST3 beta-galactoside alpha-2,3-sialyltransferase 6)
- LRRFIP1 (LRR binding FLII interacting protein 1)
- ETS1 (ETS proto-oncogene 1, transcription factor)
- POLR2A (RNA polymerase II subunit A)
- TNFRSF10D (TNF receptor superfamily member 10d)
- DUSP4 (dual specificity phosphatase 4)
- ESYT2 (extended synaptotagmin 2)
- KIAA0040 (KIAA0040)
- ITGBL1 (integrin subunit beta like 1)
- SUCO (SUN domain containing ossification factor)
- AMOTL1 (angiomotin like 1)
- WASF2 (WASP family member 2)
- CMIP (c-Maf inducing protein)
- GARS1 (glycyl-tRNA synthetase 1)
- LMAN1 (lectin, mannose binding 1)
- CD59 (CD59 molecule (CD59 blood group))
- C4BPB (complement component 4 binding protein beta)
- TOP2A (DNA topoisomerase II alpha)
- SLC35F3 (solute carrier family 35 member F3)
- DCBLD2 (discoidin, CUB and LCCL domain containing 2)
- LDLR (low density lipoprotein receptor)
- CD44 (CD44 molecule (IN blood group))
- PTPN1 (protein tyrosine phosphatase non-receptor type 1)
- PHLDA1 (pleckstrin homology like domain family A member 1)
- ACER3 (alkaline ceramidase 3)
